CPC016 HEPG2 6H-ntncb hydrochloride-10.0
Homo sapiens, Enrichr library LINCS L1000 Chem Pert

Set type: genes differentially expressed after treatment with a drug or compound
Resource: https://clue.io/

Up-regulated or higher (61):
GNB5, DNAJC9, DTL, APLNR, IGHM, LSM14A, CDC14A, APRT, NAXD, GBE1, TBC1D31, SMC1A, DLGAP4, EAF2, PYGL, SMYD3, ZRSR2, ANK2, CRISP3, CRK, CA12, KIF18B, BHMT2, XK, CR2,
DR1, CNOT6, EDA, ARHGAP28, CRIPT, ZNF821, ZNF862, ADGRE5, NR4A3, CLPX, ZNRF4, CDK2, FRMPD1, EP400, ZNF83, ZNF839, RPL39L, PTK2B, GMNN, CHRDL1, MSH6, FAM131B, ATP2B1, ZP2, LOXL1,
BTF3P11, DSG2, AGPAT2, HS3ST1, CACYBP, ABCD3, ZZEF1, JMJD6, PPFIBP1, BATF, CBFA2T2

Down-regulated or lower (31):
CYP2A7, CARMIL1, OTOF, LOC100499177, LDB3, TAFAZZIN, FKBP1A, EIF2S2, OR2W1, ALX3, ADM, FAM234B, ARMC9, QTGAL, MLNR, MMP1, MBD2, BAZ2A, ADRA1A, RAB11FIP2, CPNE6, ABHD2, CUL9, RRP1B, CACNA1I,
BMP7, MBNL1, CDX1, DUSP7, OGT, ATP5MJ
